Organism: Homo sapiens
Source: Harmonizome dataset CMAP Signatures of Differentially Expressed Genes for Small Molecules
Set type: small molecule perturbation
Association: gene-small molecule associations by differential expression of gene following small molecule perturbation
Measurement: gene expression by microarray

Increased expression (100):
NUPR1, ANKLE2, PRDM14, CEACAM5, AR, SMIM14, SGCD, ZNF639, PTPN11, CHAC1, NCOA2, ARSA, TET3, BORCS6, BBC3, INKA2, STON1, ARTN, PDE4D, YPEL1, LRCH1, PTGS1, WNT16, MEF2D, CCNP,
POLL, PIGR, POU2F2, HCN4, FRY, RUNX1, ZNF287, PTGER1, MED25, SMAD5-AS1, CDKL3, HTR1B, MGAT5, DSCAM, ACTC1, CACNG4, SLC12A4, NCOR2, SLC2A11, KLF4, DOK1, AKAP4, RPL18, VHL, GFER,
SNTB1, APOL2, NTRK2, RNASE4, PHF1, APPBP2, PLXNB1, PRLR, PDE2A, CREB3L1, PLCL2, MIER2, SPTAN1, PLD1, CA5B, MAP3K5, DCAKD, TBC1D29P, TCF20, TMT1A, TTLL1, PLSCR4, KLHL24, ADD2, ACP3,
L1CAM, RBMS3, TBX2, PCDHB13, DKFZP434C153, CEP152, TK2, TNFSF4, COPE, TAPBPL, APOB, GOLGA2P5, APBB1, IGFBP1, PPP4R4, SENP5, HAL, ADCY2, MST1, ABCC3, FBXW10B, SELPLG, H4C2, RGS4, ACVR2B

Decreased expression (100):
ZNF254 ZNF415 BIRC7 DIO3 HOXB2 RAB36 MELTF DHRS9 ZNF816 HIVEP3 CNIH3 PCDHA9 TNFRSF8 ELL CAMKMT MEFV OGDHL IFNA14 CCNO MDM4 OSMR TSNAXIP1 OSGIN1 CXCL1 RNF146
TRPV6 SGK2 CYB5R2 RIBC2 MRPL52 CRMP1 AFF4 PTGS2 ZNF492 NPHP1 MTA2 NPFFR1 SUSD4 LMO2 PODXL2 UGT8 SERGEF FAAP100 ABHD17B ADGRB2 TESPA1 C1QTNF3 MANEA ARID3B MYOZ3
CHST8 MOB3B DBNDD1 SLITRK5 NFIX TRAC CTSK ATAD5 TUBA4B CNTN1 HIRA TSC22D4 TMEM209 FSD1 KIFC3 GID4 MED31 ZNF350 AOC2 GCNT1 TSKU FRMD1 ERF S100A3 ZNF480
CHRDL1 MC1R LSM14B THRB IFI44L KLRG1 LMTK2 DDN CD79B AK5 IDI2-AS1 PACSIN3 HOXA1 POLR1F AHSG MBNL3 LMTK1 ALPP SLC3A1 STAG3L4 ELAVL3 DGKE SLC46A3 MINDY1 HLA-DMB

Gene list: benzamil-3738
